Gene set: LJP005 MCF7 24H-geldanamycin-3.33
Species: Homo sapiens
Database: Enrichr library LINCS L1000 Chem Pert
Set type: genes differentially expressed after treatment with a drug or compound
Resource: https://clue.io/

Up-regulated or higher (158):
SFRP1, MFAP5, DDIT4, IGFBP2, ERBB2, BBX, GBE1, OGDHL, RBM47, YPEL5, FOXO4, MYLIP, CD59, MARCHF8, BLNK, NAV2, STOM, HSP90B1, PTGS2, PERP, BNIP3L, PLOD2, PROM1, IGF2BP3, LDHB,
INSR, ENO2, HBP1, ADI1, GLRX, HMGCS1, NUCB2, CDK19, DAZAP2, MXI1, CAB39, RARRES1, BRD8, ARMCX1, STC1, WSB1, KLHL24, LETMD1, SC5D, SORL1, ACSL3, SCGB1A1, SEL1L, PLOD1, CD46,
GLUL, CALCOCO1, TXNIP, CCNG1, HSD17B11, AKR1C2, FTH1, INSIG2, ADM, LOC100272216, GATA2, VTCN1, GPNMB, CCNG2, ARL6IP5, CALU, LPGAT1, DNAJB1, EPCAM, IGFBP3, WFDC2, IDI1, CXCL8, QPRT, KDM5B,
KLHDC10, CSRP2, P4HA2, CCDC28A, ABHD4, CREB3L2, KDM3A, NDRG1, SULT1A2, MLLT11, UBXN7, FXR1, LITAF, AKR1C1, EGFL6, RPL31, TFPI, FOXJ3, TNFSF10, S100A4, NEU1, CYFIP2, BCAM, ST6GAL1, JUP,
GPX3, BAZ2B, GABARAPL1, SULT1A1, CRYZ, TMEM45A, HSPA1A, SAT1, GPC4, BTG1, NEDD4L, EIF4B, DNAJB6, ACP1, BPIFA1, PRAME, CXCR4, H2AC6, DNAJB4, ABCC5, EPAS1, THSD7A, NPTX2, PIK3R3, PNRC1,
RNASE1, TRIM2, SERINC1, PBXIP1, ZMAT3, P4HA1, ZNF292, EGF, HMGCR, TMT1A, PRSS8, AFF1, FBN2, SECISBP2L, GOLGB1, HSBP1, CD24, RAB17, MAOA, OSBPL9, ACKR3, FAM13A, OBSL1, MOAP1, SNHG32,
WIPI1, AKAP9, HSPA2, MOB1A, RPS27L, PDCD4, PEG10, EFCAB14

Down-regulated or lower (153):
GATM, LSM7, KLF6, LAGE3, MICAL2, CKLF, EGR3, IRF8, ZWINT, GBP1, CDC6, CDH11, CCDC85B, CDC7, SOX9, JCHAIN, TIAM1, MYBL1, DONSON, PHLDA1, CCND1, CCNE2, FABP5, TIPARP, ABCE1,
TMEM109, G0S2, JPT1, FEN1, SRM, F12, DSCC1, DCTPP1, ID1, KLF4, EIF4EBP1, C1orf116, PYCR1, PCK2, DNPH1, CXCL14, NXT1, PNP, INPP4B, ALOX5, RNASEH2A, RFC3, GINS2, RMI1, RANBP1,
COTL1, TIMM8B, PRKCI, PPRC1, MYC, PRIM1, PRPF19, MRPL15, IGKC, RBBP8, TSEN2, MCM6, POLE2, ADISSP, BHLHE41, PDXK, PTGDS, MYBL2, PPA1, MRTO4, IPO4, GART, RFTN1, PAFAH1B3, LYZ,
CAD, EREG, GINS1, DLC1, ANXA5, ASF1B, AGT, GALE, RRS1, PXMP2, ITM2A, SNAI2, SERPINB5, MAP3K5, TCFL5, CENPU, MCM4, PDSS1, CDCA4, TIPIN, CDC45, LHFPL6, GPM6A, PUS1, DHFR,
GLRX2, APOC1, RUNX1, PSIP1, EZH2, EXOSC2, HOMER2, FAH, PDGFRA, MCM7, DESI1, DNM1L, DTL, HDHD5, DUT, NOP16, ETV1, POLR2E, TAGLN, MTHFD1, MCM3, CHEK1, DDX21, TEAD4, ABLIM1,
ACTN1, RIOX1, FAM216A, LOXL1, ATAD2, AREG, TM4SF1, JAG1, TLCD3A, CD36, MCM5, NPM3, HNRNPAB, SERPINE2, NME1, PTPRE, CDC25A, MCM10, BRCA1, BOP1, MCM2, CSTA, HBEGF, FANCG, SCML1,
PFAS, BYSL, TUBG1
